Organism: Homo sapiens
Source: Enrichr library LINCS L1000 Chem Pert
Set type: genes differentially expressed after treatment with a drug or compound
Resource: https://clue.io/

Up-regulated or higher (53):
- ABCA1 (ATP binding cassette subfamily A member 1)
- ACSF2 (acyl-CoA synthetase family member 2)
- ADAMTS7 (ADAM metallopeptidase with thrombospondin type 1 motif 7)
- AGRN (agrin)
- AKAP9 (A-kinase anchoring protein 9)
- ALDH9A1 (aldehyde dehydrogenase 9 family member A1)
- ALDOA (aldolase, fructose-bisphosphate A)
- ANKRD12 (ankyrin repeat domain 12)
- ARHGAP28 (Rho GTPase activating protein 28)
- ATP2B2 (ATPase plasma membrane Ca2+ transporting 2)
- ATP6V1F (ATPase H+ transporting V1 subunit F)
- BBIP1 (BBSome interacting protein 1)
- BBLN (bublin coiled coil protein)
- BBS4 (Bardet-Biedl syndrome 4)
- CALU (calumenin)
- CD81 (CD81 molecule)
- CLEC1B (C-type lectin domain family 1 member B)
- CLN3 (CLN3 lysosomal/endosomal transmembrane protein, battenin)
- COG7 (component of oligomeric golgi complex 7)
- COLGALT2 (collagen beta(1-O)galactosyltransferase 2)
- COMT (catechol-O-methyltransferase)
- CPD (carboxypeptidase D)
- CTAG2 (cancer/testis antigen 2)
- DAPK2 (death associated protein kinase 2)
- DEFB1 (defensin beta 1)
- DLEC1 (DLEC1 cilia and flagella associated protein)
- EP300 (EP300 lysine acetyltransferase)
- EYA2 (EYA transcriptional coactivator and phosphatase 2)
- FAH (fumarylacetoacetate hydrolase)
- FDFT1 (farnesyl-diphosphate farnesyltransferase 1)
- FPGS (folylpolyglutamate synthase)
- GTF2H2B (general transcription factor IIH subunit 2B (pseudogene))
- HTR3A (5-hydroxytryptamine receptor 3A)
- HTR5A (5-hydroxytryptamine receptor 5A)
- IKBKE (inhibitor of nuclear factor kappa B kinase subunit epsilon)
- ING1 (inhibitor of growth family member 1)
- INPP5B (inositol polyphosphate-5-phosphatase B)
- KCND3 (potassium voltage-gated channel subfamily D member 3)
- KIF22 (kinesin family member 22)
- LOC100170939
- METTL4 (methyltransferase 4, N6-adenosine)
- NOC2L (NOC2 like nucleolar associated transcriptional repressor)
- NR0B1 (nuclear receptor subfamily 0 group B member 1)
- NR0B2 (nuclear receptor subfamily 0 group B member 2)
- PKLR (pyruvate kinase L/R)
- RABGAP1L (RAB GTPase activating protein 1 like)
- RAI14 (retinoic acid induced 14)
- RPAP1 (RNA polymerase II associated protein 1)
- SRPK1 (SRSF protein kinase 1)
- SRPRB (SRP receptor subunit beta)
- TANK (TRAF family member associated NFKB activator)
- WNT7A (Wnt family member 7A)
- WSB2 (WD repeat and SOCS box containing 2)

Down-regulated or lower (57):
- ACOX1 (acyl-CoA oxidase 1)
- ADAMTS8 (ADAM metallopeptidase with thrombospondin type 1 motif 8)
- ADCY2 (adenylate cyclase 2)
- ALDH7A1 (aldehyde dehydrogenase 7 family member A1)
- ANKRD2 (ankyrin repeat domain 2)
- ANKRD36BP2 (ankyrin repeat domain 36B pseudogene 2)
- ANP32E (acidic nuclear phosphoprotein 32 family member E)
- APOE (apolipoprotein E)
- ARHGAP25 (Rho GTPase activating protein 25)
- ASGR1 (asialoglycoprotein receptor 1)
- ASMT (acetylserotonin O-methyltransferase)
- ATP8B2 (ATPase phospholipid transporting 8B2)
- ATXN2L (ataxin 2 like)
- AVIL (advillin)
- BCLAF1 (BCL2 associated transcription factor 1)
- CACNG4 (calcium voltage-gated channel auxiliary subunit gamma 4)
- CACNG5 (calcium voltage-gated channel auxiliary subunit gamma 5)
- CCL19 (C-C motif chemokine ligand 19)
- CD7 (CD7 molecule)
- CDK2 (cyclin dependent kinase 2)
- CEP85 (centrosomal protein 85)
- CHRNA4 (cholinergic receptor nicotinic alpha 4 subunit)
- CYP1A1 (cytochrome P450 family 1 subfamily A member 1)
- CYP2A7 (cytochrome P450 family 2 subfamily A member 7)
- DHRS2 (dehydrogenase/reductase 2)
- DNMT1 (DNA methyltransferase 1)
- DSG2 (desmoglein 2)
- EPS8 (EGFR pathway substrate 8, signaling adaptor)
- ERBIN (erbb2 interacting protein)
- ESRRA (estrogen related receptor alpha)
- FIS1 (fission, mitochondrial 1)
- GGA1 (golgi associated, gamma adaptin ear containing, ARF binding protein 1)
- GM2A (ganglioside GM2 activator)
- IGFBP1 (insulin like growth factor binding protein 1)
- IGFBP2 (insulin like growth factor binding protein 2)
- ILK (integrin linked kinase)
- ITGB3 (integrin subunit beta 3)
- KCTD12 (potassium channel tetramerization domain containing 12)
- KIAA0753 (KIAA0753)
- KIFBP (kinesin family binding protein)
- MAPKBP1 (mitogen-activated protein kinase binding protein 1)
- MNAT1 (MNAT1 component of CDK activating kinase)
- NOP14-AS1 (NOP14 antisense RNA 1)
- NPBWR2 (neuropeptides B and W receptor 2)
- NR2F6 (nuclear receptor subfamily 2 group F member 6)
- PIGB (phosphatidylinositol glycan anchor biosynthesis class B)
- PLK1 (polo like kinase 1)
- PMP22 (peripheral myelin protein 22)
- PNLIPRP2 (pancreatic lipase related protein 2 (gene/pseudogene))
- PPIL2 (peptidylprolyl isomerase like 2)
- PTPRF (protein tyrosine phosphatase receptor type F)
- RARB (retinoic acid receptor beta)
- RETREG2 (reticulophagy regulator family member 2)
- SPAG1 (sperm associated antigen 1)
- ST3GAL6 (ST3 beta-galactoside alpha-2,3-sialyltransferase 6)
- TGFB1 (transforming growth factor beta 1)
- TUBB6 (tubulin beta 6 class V)

Set: CPC016 SKB 24H-aloisine a-10.0
